# GSE147876,GSE147877 2 V 11 ENZALUTAMIDE HUMAN

Organism: Homo sapiens
Source: Enrichr library RummaGEO DrugPerturbations 2025
Set type: genes differentially expressed after treatment with a drug or compound
Resource: https://rummageo.com/

Up-regulated or higher (1724):
ABCA1, ABCA3, ABCB7, ABCC8, ABCD3, ABCG2, ABHD10, ABI2, ABLIM1, ABLIM2, ABLIM3, ACAA2, ACADM, ACBD3, ACER3, ACOD1, ACOT11, ACOT7, ACRBP, ACSF2, ACSL5, ACVR2B, ADA, ADAM23, ADAP1,
ADARB2, ADCY1, ADCY7, ADCY8, ADD2, ADGRA2, ADGRB2, ADGRV1, ADIPOR1, ADIRF, ADORA1, ADRA1A, ADRA2C, ADSS1, ADSS2, AFDN, AFF2, AGA, AGBL5, AGL, AGO1, AGO3, AGO4, AGPAT4, AGPS,
AGR2, AGXT, AHNAK2, AHR, AIFM2, AJUBA, AK7, AKAP5, AKIP1, AKIRIN1, ALDH1L2, ALDH2, ALDH3B2, ALDH7A1, ALMS1, ALX4, AMER1, AMIGO1, AMIGO2, AMOTL1, AMPH, AMY2B, ANKEF1, ANKMY2, ANKRD29,
ANKRD34A, ANKRD34B, ANKRD6, ANKS1B, ANO5, ANOS1, ANP32E, ANTXR1, ANXA9, AP2B1, AP3B2, APBA1, APBB1, APCDD1, APH1A, APLN, APLP1, APPL1, ARAP3, ARB2A, AREG, ARHGAP22, ARHGAP29, ARHGAP31, ARHGEF10,
ARHGEF17, ARHGEF19, ARHGEF2, ARHGEF25, ARHGEF28, ARHGEF3, ARHGEF40, ARHGEF6, ARHGEF9, ARK2C, ARL3, ARMCX4, ARMCX5-GPRASP2, ARNT2, ARRB2, ARV1, AS3MT, ASAP2, ASAP3, ASCC3, ASH1L, ASNS, ASPH, ASPNAT, ASS1,
ASXL2, ATAD2B, ATAD3B, ATAD3C, ATF6, ATF7IP2, ATG3, ATP12A, ATP13A2, ATP1B1, ATP2A3, ATP2B1, ATP2B4, ATP6AP2, ATP6V1C2, ATP7A, ATP9A, ATRAID, ATRNL1, AZIN2, B3GLCT, B4GALNT1, B4GALT2, B4GALT5, B4GAT1,
BABAM2, BAMBI, BCAP31, BCAT1, BCL2, BCOR, BCORL1, BEGAIN, BEND7, BEST1, BEX2, BEX5, BIRC6, BMAL2, BMERB1, BMP7, BMP8A, BMP8B, BOC, BRCA1, BRCA2, BRD3OS, BRME1, BRSK1, BRWD3,
BTG2, BTLA, BUB1B-PAK6, C17orf58, C1D, C1GALT1, C1QL1, C1QL4, C1R, C2CD3, C2orf68, C2orf81, C3orf18, C3orf70, C3orf80, C5, CA8, CABLES2, CACNA1D, CACNA2D2, CACYBP, CADPS2, CAMK1, CAMK1D, CAMK2N1,
CAMKK1, CAMTA1, CAP1, CAPN1, CAPN13, CAPRIN1, CAPZB, CARNMT1, CARS1, CASK, CASP8AP2, CAVIN1, CBLN2, CBLN3, CBX2, CCDC121, CCDC18, CCDC184, CCDC24, CCDC28B, CCDC74A, CCDC74B, CCDC80, CCDC88A, CCDC88B,
CCM2, CCN3, CCNB1IP1, CCND2, CCNE2, CCSAP, CCSER1, CCT3, CCT7, CD24, CD40, CD99L2, CDC25A, CDC42EP1, CDC6, CDC7, CDCA7L, CDH19, CDH24, CDH4, CDK14, CDK16, CDK18, CDK5, CDON,
CDR2L, CEBPZ, CELF4, CELSR2, CEND1, CENPF, CENPS-CORT, CEP126, CEP170, CEP41, CEP43, CEP85, CEP97, CERCAM, CETN2, CFAP300, CFAP36, CFAP44, CFAP53, CFAP91, CFL2, CGGBP1, CGREF1, CHD1L, CHD4,
CHD6, CHML, CHN1, CHPT1, CHRDL1, CHRFAM7A, CHRNA3, CHST10, CHST15, CHST2, CHST3, CHSY3, CITED2, CKMT1A, CKMT1B, CKS1B, CLASP1, CLCNKA, CLDND1, CLIC4, CLIP2, CLMN, CLOCK, CLSPN, CLYBL,
CMPK1, CMSS1, CNST, CNTN1, CNTN5, CNTNAP3, CNTNAP3B, COA7, COL4A1, COL4A2, COL5A1, COL7A1, COPA, CORIN, CORO2A, COX20, COX7A2L, CPAP, CPE, CPSF3, CPT1A, CPT1C, CRACD, CRACDL, CRAT,
CREB5, CREBZF, CRIM1, CRISPLD1, CRTAC1, CRTAP, CRYBG3, CRYZ, CSAG1, CSF1, CSPG5, CSTF2, CTNNBIP1, CTNND2, CTSB, CTSC, CTSH, CTSL, CTSZ, CUEDC2, CXCL16, CYFIP2, CYP26B1, CYP2E1, CYRIA,
CYTH3, DAAM2, DAPK2, DCAF7, DCBLD2, DCHS1, DCLRE1B, DDIT4, DDOST, DDX1, DENND1B, DENND2A, DENND2B, DENND5A, DENND6A, DEPTOR, DGUOK, DHX36, DHX40, DIAPH2, DIPK1A, DIS3L, DIXDC1, DLL1, DMBX1,
DMKN, DMTN, DNAAF11, DNAAF3, DNAAF9, DNAH10, DNAH2, DNAH5, DNAJA1, DNAJB4, DNAJC22, DNAJC27, DNAJC6, DNHD1, DNM3, DNMBP, DOCK1, DOCK10, DOK1, DOK4, DPP10, DPY19L1, DPY30, DPYSL2, DPYSL5,
DSCAML1, DSTYK, DTD1, DTL, DTX3, DTX4, DUSP4, DUSP5, DUSP9, DYNC2H1, DYNC2I2, DYNLT3, DYRK3, DZIP1L, E2F2, E2F6, E2F8, EDEM1, EEF1B2, EEF1G, EEIG2, EFCAB14, EFCAB7, EFHD2, EFNB1,
EFNB3, EFR3B, EGLN3, EHD3, EIF1AD, EIF2AK2, EIF2B4, EIF2S3, EIF3F, EIF4E3, EIF4EBP1, EIF5, EIF5A2, ELF3, ELF4, ELFN2, ELOA, ELOVL4, ELOVL6, EMC1, EMD, EME1, EML6, EMX1, EN1,
ENAH, ENHO, ENO2, ENOX2, ENTREP2, ENTREP3, EPAS1, EPB41L2, EPB41L3, EPCAM, EPDR1, EPHA10, EPHA2, EPHB2, EPRS1, ERCC6L, ERFE, ERMAP, ERO1A, ERO1B, ESRRB, ESYT2, ETAA1, ETF1, ETHE1,
ETNK2, ETNPPL, ETS1, EXOC6B, EXOSC10, EYA4, F2R, F8, FAAH2, FAM120C, FAM149A, FAM161A, FAM167A, FAM169A, FAM171A1, FAM184A, FAM199X, FAM20B, FAM20C, FAM3A, FAM50A, FAM81A, FANCB, FAXC, FBLN1,
FBLN2, FBXL4, FBXO11, FBXO2, FBXO4, FBXO44, FBXO5, FCGRT, FCHSD2, FEZ2, FGD1, FGFR1, FHIT, FHL2, FJX1, FKBP1A, FKBP9, FLNA, FLT1, FMNL2, FMR1, FNDC10, FOXF2, FOXI3, FOXK1,
FOXN2, FOXO4, FRMPD1, FRMPD3, FSD1L, FTH1, FTSJ1, FUCA2, FUNDC2, FUOM, FUZ, FXYD5, FYN, FZD8, FZD9, GABRA3, GABRA5, GABRB3, GABRE, GABRG3, GADD45A, GAGE12F, GAGE12G, GAGE2E, GALK1,
GALM, GALNT14, GALNT15, GALNT18, GALNT6, GAREM1, GARS1, GASK1B, GATAD1, GCLM, GDAP1, GDE1, GDI1, GDPD5, GEMIN5, GEN1, GFPT2, GINM1, GJD3, GK, GKAP1, GKN1, GLB1L2, GLCE, GLDC,
GLRB, GLUL, GNAI1, GNAI2, GNAL, GNAO1, GNAZ, GNB1, GNG12, GNG4, GNL2, GNL3L, GPA33, GPATCH11, GPC3, GPC4, GPN1, GPR137B, GPR27, GPR75, GPRC5C, GPRIN3, GPX8, GREB1L, GRIK5,
GRIN2C, GRK5, GSDMD, GSDME, GSPT2, GSTM2, GSTM3, GSTT2B, GXYLT2, GYG2, H6PD, HACD3, HACE1, HADHA, HADHB, HAUS2, HAUS4, HAUS7, HAX1, HBS1L, HCCS, HDAC1, HDAC6, HDDC2, HDGF,
HEATR5B, HECA, HEG1, HELLS, HFM1, HHAT, HIVEP3, HLTF, HMG20A, HMGA1, HMGB3, HMGCS2, HMGN2, HMGN5, HMX1, HNF1B, HNF4G, HOXA13, HOXA3, HOXC12, HOXD4, HP1BP3, HPCAL1, HPCAL4, HPSE,
HRH2, HRNR, HS1BP3, HS6ST2, HSD17B10, HSP90AA1, HSPA12A, HSPA4L, HSPB7, HSPB8, HSPD1, HSPG2, HSPH1, HTATIP2, HTATSF1, HTR6, HTRA1, HTRA2, HUNK, HUWE1, IAH1, ICA1L, ICAM5, ICMT, ID2,
ID3, IDS, IER5, IER5L, IFIT5, IFRD1, IFT172, IFT80, IGFBP3, IGFBP5, IGSF3, IKZF1, IKZF3, IL12A, IL13RA1, IL17RD, IL20RA, ILDR2, IMMT, IMPA2, INO80B, INPP5B, INPP5J, INTS2, INTS3,
IPO7, IQCB1, IQCC, IQGAP3, IQSEC2, IRF2BP2, IRF5, IRX4, ISY1-RAB43, ITGA2, ITGA6, ITGAV, ITGB1BP1, ITGB4, ITPR1, ITPR3, ITPRID2, IVNS1ABP, JADE3, JAK3, JAKMIP1, JAZF1, JCAD, JDP2, JUN,
KANK1, KAT14, KAZN, KCMF1, KCNA2, KCNAB2, KCND3, KCNG1, KCNH8, KCNJ12, KCNJ3, KCNK1, KCNK2, KCNK6, KCNN1, KCNQ1, KCNQ5, KCNS3, KCTD3, KDM1A, KDM4A, KDM5B, KDM6A, KHDRBS3, KHK,
KIAA0040, KIAA0319, KIDINS220, KIF16B, KIF17, KIF1B, KIF2C, KIF3B, KIF3C, KIF5A, KIRREL1, KLF11, KLF13, KLF5, KLHL12, KLHL15, KLHL23, KLHL35, KLHL5, KNDC1, KPNA4, KRABD3, KRABD4, KRCC1, KRT75,
KRTCAP2, KRTCAP3, KSR2, LAMB1, LAMTOR2, LANCL3, LAPTM4A, LAPTM4B, LARP6, LARS1, LAS1L, LASP1, LBR, LCLAT1, LDLR, LDLRAD4, LDLRAP1, LDOC1, LEF1, LEPROT, LGALS3BP, LGALS8, LGALSL, LGI3, LGR4,
LHX4, LHX9, LIMK1, LIN7A, LIN7C, LIN9, LINGO3, LIX1L, LLGL1, LMNA, LMNB2, LMO4, LMTK3, LOC102724023, LONRF2, LOXL3, LPAR1, LPCAT2, LPCAT4, LPL, LRAT, LRATD1, LRFN4, LRG1, LRP10,
LRP11, LRP8, LRPPRC, LRRC45, LRRC61, LRRC8D, LRRN1, LRRN2, LSM11, LTBP1, LTBP3, LY6E, LY6H, LYNX1, LYRM2, LYSMD1, LYST, LZIC, LZTS1, MAB21L4, MACF1, MAD2L2, MAFG, MAGEA10, MAGEA6,
MAGED1, MAGED2, MAGED4, MAGED4B, MAGT1, MAMLD1, MAN1A1, MAN1C1, MAP2K6, MAP3K14, MAP3K20, MAP3K21, MAP3K7, MAP6, MAP7D3, MAPKAPK2, MAPRE2, MAPRE3, MARK1, MAT2A, MATCAP2, MATK, MBOAT1, MCC, MCFD2,
MCM10, MCUB, MDH2, MDN1, MECOM, MECP2, MED10, MED12, MED12L, MED14, MEGF8, MESP2, METAP1, MEX3A, MFSD6, MGST3, MICAL2, MICOS10, MIER1, MIS12, MLF1, MMD, MMS22L, MOB1A, MOB3C,
MORF4L2, MOSPD2, MPZ, MRAS, MRGPRF, MRPL18, MRPL19, MRPL35, MSH2, MSH6, MSI1, MSN, MTHFD1L, MTHFD2, MTX1, MUC1, MUL1, MYBL1, MYBPC1, MYC, MYCBP2, MYLK, MYO19, MYO3A, MYO5B,
MYRF, NAA10, NAB1, NAGK, NAP1L2, NASP, NAT8, NAV1, NAV2, NBAS, NBDY, NBPF10, NBPF15, NBPF3, NBPF8, NCAM1, NCEH1, NCKAP5L, NCOA3, NCOA7, NDC1, NDUFAB1, NDUFS5, NECTIN3, NEDD8,
NEFL, NEIL2, NENF, NEXMIF, NFASC, NFE2L3, NFKBIZ, NFU1, NHS, NHSL2, NIPA1, NIPSNAP3A, NKD1, NKRF, NKX2-1, NKX2-3, NLGN2, NLGN4X, NMD3, NME2, NOL10, NOL4L, NOL9, NONO, NOVA1,
NOVA2, NPAS2, NPC1, NPHP4, NQO1, NR2F1, NR2F2, NR4A2, NRBP1, NREP, NRGN, NRSN2, NSD3, NSDHL, NSFL1C, NT5C3B, NUCB2, NUDT1, NUDT11, NUF2, NXN, OAF, OAS3, OAT, OBSCN,
OBSL1, OCRL, ODF2L, OGDHL, OGFRL1, OLFM1, OLIG2, ONECUT2, OPRL1, OPTN, ORC3, OTUD3, OXA1L, P2RX5, P3H1, P3H3, P4HA2, PABPC4, PALD1, PALM2AKAP2, PANX2, PARD6B, PARK7, PARP2, PARP3,
PAX1, PAX7, PBX1, PCBP1, PCBP4, PCDHAC2, PCGF1, PCK2, PCNP, PCOLCE, PCOLCE2, PCSK1N, PCYOX1, PDE4B, PDE4D, PDE4DIP, PDE6D, PDE7A, PDGFD, PDHA1, PDIA6, PDK2, PDLIM1, PDPK1, PDZD4,
PDZK1IP1, PEG10, PELI2, PFAS, PFKP, PFN2, PGBD1, PGCKA1, PGK1, PGM1, PGR, PGRMC1, PHACTR2, PHACTR4, PHC2, PHF10, PHF19, PHF6, PHGDH, PHKA2, PHLDB1, PHLDB2, PHTF1, PHYH, PIEZO2,
PIGT, PIGZ, PIK3C2B, PIK3R3, PIK3R5, PIM2, PIP5K1A, PIR, PITPNM3, PITX2, PJA1, PKIA, PKIG, PKN2, PKNOX2, PLAAT1, PLAAT3, PLCB1, PLCH1, PLCL2, PLCXD2, PLEKHA2, PLEKHA6, PLEKHA7, PLEKHB1,
PLEKHD1, PLEKHH2, PLGLB1, PLGLB2, PLK3, PLOD1, PLOD2, PLP2, PLPPR1, PLS1, PLS3, PLSCR1, PLXDC2, PLXNA2, PLXND1, PMAIP1, PMEL, PMS1, PNMA3, PNPT1, PNRC2, PODXL, PODXL2, POFUT1, POGK,
POGZ, POLA1, POLA2, POLD3, POLR1A, POLR1B, POLR3C, POMGNT2, POMT1, POPDC1, POPDC3, PORCN, POU2F1, POU3F2, PPARGC1A, PPCS, PPIH, PPIL4, PPM1M, PPP1R26, PPP1R3F, PPP1R9A, PPP2R2C, PPP3CB, PPP4R3B,
PPT1, PQBP1, PRAC1, PRAF2, PRDM13, PRDM6, PRDX1, PRDX5, PREPL, PREX1, PRIMA1, PRKAA2, PRKAB2, PRKAR1B, PRKAR2B, PRKCE, PRKCQ, PRKD2, PRKD3, PRKX, PRLR, PRMT5, PROCR, PROS1, PRPF3,
PRPF8, PRPS2, PRRT1B, PRRT2, PRSS12, PRSS23, PRTG, PRX, PSAT1, PSMD4, PSME1, PSPH, PTBP2, PTCD3, PTGFRN, PTK2, PTP4A2, PTPN14, PTPN21, PTPN9, PTPRE, PTPRK, PTPRN2, PTPRU, PUM2,
PXK, QSER1, QTRT2, RAB10, RAB11FIP2, RAB13, RAB33B, RAB39B, RAB9B, RABGGTA, RADIL, RADX, RAI14, RALGAPA2, RAP1A, RAP1GAP, RAPGEF5, RASSF2, RASSF4, RAVER2, RBBP4, RBBP5, RBM11, RBM3, RBMX2,
RBPMS2, RCAN2, RCC2, RCN3, RCOR2, RCOR3, RDX, RECK, REEP1, REL, RELL1, RETREG1, REV3L, RFLNB, RFX3, RGL3, RGS10, RGS11, RGS19, RGS9BP, RHOB, RHOQ, RIC3, RIMKLA, RIMS1,
RIMS3, RIMS4, RIOK3, RLIM, RMND5A, RMP64, RNASE4, RNASEH1, RNASEH2A, RND3, RNF103, RNF103-CHMP3, RNF128, RNF146, RNF152, RNF157, RNF175, RNF181, RNF19A, RNF43, ROCK1, ROCK2, RORA, RPAP2, RPIA,
RPL12, RPL14, RPL22, RPL27A, RPL30, RPL36A, RPL4, RPP25, RPRD2, RPS20, RPS4X, RPS6KA2, RPS6KA5, RPS7, RPS8, RRM2, RSPH3, RSPO4, RTKN, RTKN2, RTL5, RTN1, RTN4RL1, RTN4RL2, RUNX1,
S100A14, S100P, S100PBP, SAGE1, SALL1, SALL2, SAMD12, SAMD5, SANBR, SATB2, SBK1, SCAMP5, SCARA3, SCCPDH, SCD5, SCML1, SCN5A, SCRN1, SDC1, SDC2, SDC3, SDHB, SDK1, SDK2, SDR16C5,
SELENON, SELENOW, SEMA4G, SEMA6A, SEPHS1, SEPTIN3, SEPTIN6, SEPTIN7, SEPTIN8, SERGEF, SERPINA1, SERPINH1, SERTAD4, SETDB1, SF3B6, SFMBT1, SFRP1, SGCB, SGCE, SGPL1, SH2D2A, SH2D3A, SH3BGRL3, SH3BP4, SH3GL2,
SH3KBP1, SH3PXD2A, SH3PXD2B, SH3RF1, SH3RF3, SH3YL1, SHISA2, SIMC1, SIPA1L2, SIRPA, SKAP1, SLC10A4, SLC12A7, SLC16A2, SLC18B1, SLC1A1, SLC1A3, SLC1A4, SLC22A5, SLC23A1, SLC25A14, SLC25A15, SLC25A24, SLC27A2, SLC27A3,
SLC27A6, SLC29A4, SLC30A3, SLC35A5, SLC35D1, SLC35F6, SLC36A1, SLC39A1, SLC39A13, SLC40A1, SLC41A3, SLC44A1, SLC4A11, SLC4A2, SLC4A4, SLC4A8, SLC50A1, SLC5A6, SLC66A3, SLC68A1, SLC6A11, SLC7A2, SLC9A1, SLFN13, SLFN5,
SLPI, SLTM, SMAD3, SMARCD3, SMC1A, SMC4, SMC6, SMIM10L2B, SMKR1, SMOC2, SNED1, SNPH, SNRNP200, SNTB1, SNX10, SNX12, SNX17, SNX6, SNX7, SNX9, SOAT1, SOD2, SORBS1, SORBS3, SORL1,
SORT1, SOS1, SOWAHC, SPAST, SPEG, SPIN4, SPOCK1, SPTAN1, SPTB, SPTBN5, SQSTM1, SRCIN1, SRGAP2B, SRPX, SRR, SRSF10, SSBP3, SSR2, SSR4, SSTR5, SSX2IP, ST3GAL5, ST6GAL1, ST6GALNAC4, ST8SIA4,
STAC, STAG2, STAT5B, STBD1, STIL, STING1, STK26, STK32A, STMN1, STOM, STON2, STOX1, STRN, STXBP1, STXBP5, STXBP5L, STXBP6, SUCLG1, SUCO, SULT4A1, SUPT7L, SUSD4, SUSD6, SUV39H1, SVIL,
SYCP2, SYCP3, SYDE1, SYN2, SYT13, SYT14, SYT17, SYT3, TACR1, TAF1, TAF1B, TAF9B, TAFA5, TAFAZZIN, TAGLN2, TAPT1, TARBP1, TARS2, TBC1D2B, TBC1D5, TBX20, TCEAL1, TCEAL2, TCEAL6, TCEANC2,
TCP1, TCP11L1, TEAD1, TENT5A, TESK2, TET3, TEX15, TEX261, TGFA, TGFBR3, TGOLN2, THEM4, THNSL2, THRA, TIAM2, TIMCC, TIMP3, TJP3, TLCD4, TLE1, TLL1, TLN2, TMCC2, TMCO1, TMED7-TICAM2,
TMEM106B, TMEM144, TMEM18, TMEM201, TMEM209, TMEM214, TMEM237, TMEM38A, TMEM38B, TMEM51, TMEM59L, TMEM81, TMSB10, TMSB15C, TMSB4X, TMX4, TNFAIP2, TNFRSF10D, TNFRSF18, TNFSF15, TNIK, TNPO1, TNS1, TOB1, TOE1,
TOP2A, TOPBP1, TOR3A, TP53I11, TP53I13, TP53INP1, TP73, TPBG, TPM2, TPR, TRAF3IP2, TRIB2, TRIM16, TRIM45, TRIM49B, TRIM62, TRMT2B, TRMT9B, TRNP1, TRPC1, TRPS1, TSC22D3, TSEN15, TSHZ1, TSHZ3,
TSPAN6, TSPAN7, TSR2, TTC13, TTC27, TTC9, TTF2, TTLL11, TTLL6, TTPA, TTYH2, TUB, TUBA1A, TUBA4A, TUBB4A, TUBE1, TWF2, TXLNA, TXLNB, TXLNG, UBE2A, UBE2D4, UBE2E3, UBE2L6, UBL4A,
UBR4, UBXN11, UEVLD, UGDH, UGP2, UGT2B10, UGT2B11, UGT2B15, UGT2B17, ULBP1, ULBP2, ULK2, UNC5B, UPF3B, UROD, USF3, USP1, USP11, USP27X, USP36, USP39, USP45, USP48, USP9X, UTP14A,
UXT, VAMP7, VAMP8, VANGL2, VASH1, VAT1, VAV3, VCF2, VPS13D, VTA1, VWA1, VWA2, VWDE, WDCP, WDHD1, WDR13, WDR17, WDR3, WDR31, WDR35, WDR41, WDR76, WDTC1, WLS, WNK2,
WNT5A, WSCD1, XAGE1A, XDH, XIAP, XPO1, XPR1, YAP1, YARS1, YBX2, YIPF4, YWHAQ, ZBTB11, ZBTB18, ZBTB33, ZBTB47, ZC2HC1A, ZC3H11A, ZC3H12B, ZC4H2, ZDBF2, ZDHHC15, ZDHHC18, ZDHHC2, ZDHHC9,
ZFHX2, ZFP36L2, ZFP62, ZFP92, ZFTA, ZFYVE9, ZKSCAN2, ZMAT1, ZMYM1, ZMYM4, ZMYM6, ZNF107, ZNF117, ZNF133, ZNF165, ZNF184, ZNF185, ZNF195, ZNF202, ZNF212, ZNF219, ZNF232, ZNF260, ZNF275, ZNF280D,
ZNF292, ZNF362, ZNF367, ZNF41, ZNF469, ZNF496, ZNF503, ZNF510, ZNF592, ZNF629, ZNF638, ZNF703, ZNF704, ZNF711, ZNF727, ZNF81, ZNFX1, ZNG1A, ZNHIT6, ZSCAN1, ZSCAN18, ZSCAN20, ZSWIM5, ZYG11B

Down-regulated or lower (1470):
STK24 FBXW8 MLPH KLB RPS4Y1 HES6 PRKACB LGMN TM4SF1 FAM120A GTPBP1 ANKHD1 FAM8A1 FKBP15 ALOX15 TJP1 TMEM165 ZFY KLHL24 PTGFR RGS2 ZNF667 PA2G4 HCN2 RAB26
ATP5MC2 HERC3 PCID2 ACKR3 BCHE TPD52 QTRT1 NUP62 SLAIN1 PIK3R1 CHDH SH2D4A SLC39A6 TXNIP ZNF714 MKLN1 RGS3 PRDX5 ALPK2 SLC38A1 TSC2 PDXDC1 NSMCE1 MMACHC ARF6
TCF7L2 DSC3 HOMER2 TRPV6 RNF225 ALG11 NOTCH2 ANTXR2 KMT5A APLP2 SEPHS2 TRIM26 TRIM27 SFXN2 ESRP1 PTBP1 HNRNPM RAB6C PPP3CA SCARB1 ARCN1 PPIF PSMD8 SPPL2A ALG3
MMUT KCNN2 MAP9 POLR3E MIURF DESI2 IQGAP2 SMCO4 ZFYVE21 PIGL PGAM5 HSD3B7 PGAP6 XPO6 MMP16 TSPAN14 STEAP1 PER1 ALDH4A1 NAPSA PRPF19 PITPNB BLTP1 FBL PDGFB
YARS2 GREB1 HNRNPA1 ADD3 MCM3AP SLC35F2 TBC1D10B SRPRB SYNRG HMGCS1 NIBAN2 OTULINL S100A10 GGT1 LONRF1 MZB1 SMARCD2 ASMTL DEF6 GHR H1-2 RAB35 TRPM2 ALS2CL COL3A1
GSE1 KL EIF1AY CPLANE1 MAPK13 GUCD1 SYT4 ELL DDX17 BICD2 EVA1B TUBA1B TRAFD1 FNDC3A TFAM IFI35 BCL2L1 ALG2 TMPO DNASE1 MPHOSPH9 VDR SMCHD1 SLC2A12 USP32
RPSA2 WBP4 HSD17B12 SLC23A1 LTBR ELAVL1 PLPP5 BCL2L13 SUPT20H ITGA5 PHAF1 GSTT1 NPPC SAR1B ZNF480 MMS19 KPNA1 RSL1D1 RXYLT1 TAOK3 RBM12 PI4KA GGCT ADAT1 TNPO2
MMP12 SPATA31H1 STX3 PNPLA7 KCNMA1 PPM1H ACSL3 MYO6 BDH1 TRIM68 GORASP2 KIFC1 USP21 ATOSA TMBIM6 FLNB AKAP11 ADGRG6 MTCH1 ANKRD13A COASY PTCD2 TBK1 USP5 YIPF3
MARCHF7 ATAD2 ACSS1 SFTPA2 PYM1 DTWD2 ZBTB16 PRKCH BANK1 CFLAR DDX3Y TBC1D24 ZNF827 AP1S1 KLF7 ELK4 EGF ELF5 SLC25A4 USP15 CAPNS1 H2AC11 GPC6 OSBPL8 ZNF146
MYO1B MYO1E RYR2 ANAPC7 CXADR SLC35E1 MBTPS1 ABCF1 PPP1R10 SLC39A7 IYD KRT18 PDE10A CSRP1 MB DGLUCY ZNF772 AHNAK UBC DNM2 PALS1 MCCC2 BBS10 NUTF2 SNTB2
SNRNP35 GULP1 TAF1C CD2AP ARHGEF26 RTCB NOL3 TSPYL1 KLF15 IVD MVK SPECC1L SON DDX28 SLC25A43 DYRK1B NRIP1 BMPR2 CCNA2 MALL H4C15 MRPL39 PIGM TNK2 SLC7A5
NAXD TMEM129 ARGLU1 COG8 MAZ VMP1 RIPK4 RLN1 CDK19 H2AC6 TAPBPL SNUPN FAHD1 UTY PPM1K HTR2C MBNL2 SLC44A4 DHRS7 CLEC7A PRUNE2 H1-4 MON1B LDHB RANBP3L
TXN2 DICER1 SOAT2 ZIK1 NCAPD2 KDM5D RHOU FBRS PHB2 UAP1 PHF3 ACOX2 PPFIBP1 MANSC1 DGKH JAG1 EFS BMPR1B TLE3 AKT1S1 FKBP5 VPS35 ZNF506 ELOF1 MAP3K13
CIAO3 HIVEP1 GRAMD4 TRIM38 ZNF217 CUL4A SPON2 FARSA ARHGEF37 SLC19A1 CBR1 ADAM9 MAEA TAF7 AP1AR AKTIP SLC45A3 PERP SNRPF ARFGEF3 DNAJC4 HECTD4 SARS2 ANK3 TLK1
SEC23IP ADRA2A DDX60L LDHD ARHGEF38 COLGALT1 EID1 MOGAT2 CD163L1 UQCC4 CAND1 KLHDC3 TXNDC11 ELOVL5 UBA2 TRAPPC11 RB1 YIPF2 MAPK11 ARHGAP1 DIP2B STUB1 PRAG1 ZNF471 CCT2
KIF21A VPS4A CCDC124 GATD3 FOXN3 FDFT1 SLC30A4 PSMC4 NUDT16 DEF8 TDG FIGN PDPK1 RAB3D CHAMP1 MGRN1 TCEA1 ATG13 URB1 SOCS2 CNBP IMP4 DHRSX SLC39A10 ZNF552
GTF2F2 LRATD2 ADH1C LIMK2 ZC3H12A MAPK6 ATP2A2 SPG7 ARID5B PPP6R1 RASEF ZDHHC5 NKX3-1 GRIN3A H2AC25 EP300 PRP4K COPZ1 PRKCI PPP1R12A PLK2 EMB DYNC1LI2 CD2BP2 MARF1
RCC1L AKT2 NECTIN4 FKBP11 AQP3 CKB COL4A6 STAT3 ILF3 RBFOX2 SAMD13 SPRYD4 VPS37B SLC9A2 UTRN NPM1 TMBIM1 PSMD2 MYCBP2 COMT LPXN COQ9 NUDT8 EDEM3 TRIM5
TMEM164 ST6GALNAC1 OGA VPS13A DIAPH3 DSG2 TRIM13 NUP93 PDPR YTHDF3 ZFAND3 HERC6 CASP8 CEP70 CHORDC1 GUCY1B1 RUSF1 ACSL1 TBC1D9 TENM1 SLC37A1 SRP68 CSTB EEF2K TBC1D14
HMGCR ARHGAP17 ATF5 KCTD5 IGF1 CNOT1 NLRP4 FSTL1 PCCB SECISBP2L PTK6 DAPK3 CAMTA2 SLC33A1 PICALM LPP SPPL2B ZNF385B NUP88 CCNG2 ZNF587 PLPP2 NUDT15 NPNT ATMIN
DBI SRPK1 DDTL UBE2L3 MDK APRT MLF2 ISYNA1 ITM2B ALDH5A1 MAFB TMTC2 MTMR9 BAG2 TOM1 DNAJC3 PPFIBP2 CILK1 ZNF502 LMBR1L KIF20A CDK6 TNRC6A POT1 NUP188
DPP9 PEBP1 NLGN4Y AKAP8 KRABD5 LSM14A CRIP2 POLDIP3 ADAT3 TRMU SHOC2 FGFRL1 PCYT2 BCR MYH15 SRSF9 NUP50 KLF4 PLA2G12A RHPN2 ARSG DCTN2 EPM2AIP1 GCN1 MINDY1
LARP4 SLC44A2 DOCK9 LEMD3 CYP11A1 SORBS2 ZNF518B HMMR NHERF2 METTL1 CBR4 CCNF KLKB1 TTC3 TXNDC16 ANKRD52 TTC8 DTX2 AMDHD2 CSNK2B STAT2 FLCN GART NUDT3 SUDS3
CAB39L WDR7 PDLIM5 TUBA3D RBM4 TMT1A TNRC18 SLC7A8 R3HDM4 EIF3K RASSF3 TNS2 GSR SEC24A EIF4G1 BLOC1S6 IDH1 UBE2N SNU13 RANBP9 SRFBP1 GRHL2 DGCR2 SLC26A1 ZNF585B
OSBP FAM216A CHD9 MTRFR INTS6 LARGE2 TMEM63B MCMDC2 SETD7 RPS6KC1 TM7SF2 TM9SF3 CS ZNF75A MCM5 SNAPC3 PLK1 SLC35F5 ATG2B SHROOM3 ILRUN PXDN ZNF300 COL12A1 SLC25A16
ELL2 SUGP2 GALNT15 SFXN3 CCDC9B TMEFF2 MAVS BAHCC1 PLPP1 MTARC1 PRDM4 TRIM39 RABEP2 PGM3 SGSM3 MICALL1 SLC17A5 FADS2 UNC5A PTPRS PROB1 ZNF544 BLTP3B NCAM2 H2BC11
COQ4 SOWAHB INSIG1 ATP5PF PPP1R12C CENPN MAOA ARHGAP10 CALD1 DDX39B SACK1F ADGRG1 GPRIN2 TXNRD2 H2AZ2 GLYR1 ATP8B1 TMEM263 HAPSTR1 CDYL2 GALC RANBP2 TMPRSS2 SLC25A30 PDIA5
TBC1D4 FAT1 ZNF561 GTSE1 EPHA3 CFDP1 TMEM79 PTGR1 DHCR7 ZPLD1 DHCR24 MAU2 TRIM36 CELSR1 SKIC2 RPL6 ZNF814 PEG3 SPATS2 GRID1 ARIH1 H3-7 NOL7 PARG EPS15L1
STX17 EARS2 PAG1 LRRC75B RNF10 GRTP1 JMY DNAH3 MTERF4 ALG1 WSB2 AGFG2 ORC5 HIP1R L3MBTL3 TRIM14 UQCRFS1 MEA1 NDRG1 MRPS10 LOC112694756 COG4 ADAM2 TDP2 IPO8
RAN H2BC12 RDH11 TSC22D1 LPCAT3 MDM2 FSBP MUSK PRMT6 LPAR3 WASHC4 IDI1 PPIL2 H2BC5 CCDC141 ANKH PLEKHB2 CCDC134 SLC19A2 RCAN1 EPB41L4B WWTR1 SEC11C ERVMER34-1 JPT1
SYBU DNAJC1 MALT1 RPH3AL SCARB2 TERF2IP SLC6A6 PLEKHH1 LACTB2 AIDA ALG5 H2BC4 TM9SF2 ECSIT PMEPA1 FAM221A LRBA SUFU ALPK3 TMEM120B MMP1 FAM53C MRPS18B INTS12 ZFP36L1
PABIR1 TNRC6B NXF2 TADA2B MLXIP ECI2 NNMT MX1 SCAF11 ALDH1A3 MARK2 DARS1 DNAH8 FRY TBPL1 SETDB2 TUG1 IFT46 ABCB6 MBOAT2 JUP ERBB3 ATP11B STARD13 NOSTRIN
TARBP2 TSKU SPTBN2 UCHL3 SHROOM2 STAT5A RSPRY1 VPS35L NAA15 EME2 CD9 RACGAP1 MRTFB STX19 TNFRSF19 ZNF737 SUCLA2 ZNF85 TACSTD2 NT5DC3 CYB5R3 LRP12 EIF2B5 MRPS35 POF1B
H2AJ ABCC1 SGSH OR5B2 POLR2C RANBP1 OTUD6B POTEI MMP24OS SLC43A1 ESYT3 TASOR2 H2BC15 REPS2 TMEM45B KDM4B NDUFV3 ATP6V0D1 NEDD4L CCDC6 CDK2AP1 LAMC1 ZFC3H1 SORD BCL6
STEAP2 PRKAG1 CUL7 PLBD2 ASAH1 PLEK2 NIPSNAP1 TMED3 KRT19 UBR2 TIGD7 H1-5 AMACR GPD1L TBL1Y SLC22A23 SPDEF RCBTB1 METAP1 COX18 RNF13 ACADS CENPE USP9Y DYNLL2
GNAQ DCTN5 LAMP1 PAK4 TBL1XR1 ABCC4 TFPI TMEM192 PARL PCDHB16 UBE2G1 KARS1 WDR83OS L3MBTL2 UBR3 TTC6 DIMT1 DNAJA3 DPP4 TPD52L1 SEC24B H2BC21 HMGXB3 ZNF253 LAMA1
CEBPD C6orf89 NPR2 UBE2D3 SNX25 SWAP70 ERGIC1 DNAJB14 GCAT CCDC85C ZFYVE16 RBL2 SCNN1A ARG2 CMTM4 SBNO2 RUNX2 JMJD8 GPR158 MICAL1 RPL7L1 TBC1D15 SRSF3 TTC21B ZNF274
SLC61A1 NETO1 PITPNM1 ADIPOR2 PRDM15 C1orf116 FAM111A HERPUD1 WSB1 PFKM ARHGAP26 TOM1L2 SLC39A9 CFAP69 BRD2 TMEM141 ZNF254 MDC1 DYRK1A LIMS1 ZC3H7B CES2 MRPL42 ZBTB10 PGM2
SIDT2 IMPA1 CUL4B AP1G1 GOLPH3 ZC3HAV1 TIGD6 PLEKHA5 COQ7 HACD2 ELOVL7 NACC1 MLLT1 VEZT DUSP16 NECAP1 COBLL1 PPP1R14C GLMP MNX1 ZNF664 ZNF207 GOT2 MVD ATP6V1E1
NOAZFP ST3GAL1 PCCA CNDP2 RAB21 ADCY6 LAMA4 SLC25A25 FXR2 DAAM1 LNX2 PARVA SH3GL1 COG3 TFRC SEC61A1 AP2M1 MAP2K4 TMEM186 SLCO4A1 DHTKD1 TMED2 COQ5 GPNMB SNX1
ATF6B SMIM13 EIF4EBP2 PSD3 TRPM8 SNRPA1 LONP2 ARID2 TCF25 GCNT1 GDF11 INHBB ZNF512 VWA8 TOX3 TANC1 ZFP28 ZNF33B RGL2 IGF2R CHD7 C22orf23 ZMIZ1 DPY19L3 ACTR3
SEPTIN11 ZNF793 WDR33 TOX4 CADM1 TMC4 FAM32A TFPT PSMG4 USP7 GATC REEP3 IGF1R TBC1D1 PEX26 CLCN3 DNM1L FAM135A EIF4A1 NECTIN1 EIF2B1 BAIAP2 DSEL BCCIP TRAPPC8
OR2B6 SMPD4 ABAT DDC CLN5 RAB3B CIRBP SETD6 MSRB1 PLPP6 ALDH6A1 GAPDH HSH2D NFIB ZC3H7A CMAS PRDX2 PGRMC2 GOLGA3 AFF3 TRPM4 ZFHX3 SEC24D CCNT1 WWP2
TCF12 NDST1 CPNE3 MAP4K4 GATB RNF185 TUBA1C TMEM268 MCAT PLA2G4F ACACA TIMM13 NLRP2 ACLY DEGS1 PDCD4 URI1 EIF4G2 WDR72 PLCXD1 GNA11 TTR ARLN ZNF66 TMEM131L
SUOX EPN1 ZNF134 CSNK1E EFCAB12 FBXL17 SNRNP48 HOXC6 THUMPD1 MRPS18A ENDOD1 ZNF677 PHKB ZNF738 RNF41 H3C7 BDP1 ACO2 ZNF780B FAM13C DENR BNIP2 MIPEP MCCC1 TTC12
SASH1 IL15 MCTP2 BHLHA15 REX1BD ASRGL1 PHLDA3 PSEN1 SUPT5H NFAT5 ZNF891 TMEM109 MOB3A TTC39A SLC6A4 TPI1 IST1 LTN1 RTL10 CFAP298 LIG4 PCYT1A G3BP2 CC2D2A EPPK1
ABHD2 MAF AFF1 BCAP29 USP22 SSR1 ARL6IP1 ZRANB2 ARHGAP6 FAM13A ADAMTS1 FECH EEF1E1 ELMOD2 NEK3 LITAF SLC22A3 TMEM179B DHRS2 ZNF91 SF3B3 LENG8 UBN1 BRPF3 VASN
UAP1L1 AP1B1 H2BC13 CCNH MBNL1 ZDHHC7 VPS52 ZBTB22 ZNF418 NUDT16L1 MLEC CEP83 NAAA MED12 TMED1 UBE3B ATXN7L3B NUP58 LRRC59 KEAP1 APOBEC3F PNLIP ZNF883 ADARB1 FZD5
TBC1D30 EPHA6 DEPDC1 CFAP97 NR3C2 PEX10 VCY1B TCEA3 JPT2 FAM174B ZNF701 SOX4 PDHX ZNF675 YWHAG ANAPC5 SNN RRP1B SOD3 CALM3 GSPT1 CERS4 INPP4B HPS4 ZFHX4
TMEM50B TOMM6 MAPK8IP2 CHFR CREB3L4 DNASE2B HDHD5 PIEZO1 ARPC3 UBE2E1 SPINT2 FKBP4 FGFR3 BRWD1 PVR ANO7 CRYBG1 THRB TMEM184C MED29 UFM1 MPST TMEM167A CHRNA2 FZR1
NEBL ACOX1 RPS19BP1 CRKL MAP1B CDCA3 CTSO TRIM49D2 SACS PPP1CC UBFD1 STAP2 NAV3 PDE9A DOHH ZNF597 BTAF1 COQ10B GLO1 IFITM2 AADAT ISG20 SMAGP RRM1 FAM234A
HECTD1 JRK CYTH1 ZNF518A MMAA NXPH4 TBC1D17 MPHOSPH6 RWDD2A ERVK3-1 SDHA MPC2 SLC30A9 RREB1 CLDN8 CHMP4B POLR3B KLK2 PTPRM TEX2 STK38 TNKS2 MON2 SYNJ1 PIK3CB
TMEM87B PAK1IP1 RNPS1 DIP2A RANBP10 CLDN12 ALCAM TUBGCP6 DCAF6 PMM2 CDC42SE1 SMARCC1 LNPEP SEMA4A ZNF43 NFKBIA BAZ2A DSPP MFN1 FAM162A COL6A1 ESRP2 ALPK1 CORO1B AZGP1
CDC23 LMBR1 IPO5 FOXO3 MED13L CERK RAD23B PARP10 PLCB4 UBE2I KLHL42 KMT5B UQCRC2 AFF4 PPFIA2 FGD4 BICRAL TTC38 PHF11 CYB5D1 NBR1 GNMT SEC31A AASS TNFAIP8
XPNPEP3 TAF9 CAMKK2 ZNF583 GGA2 RANGAP1 FAM50B RTL6 CERT1 GAS2L1 SDC4 LDLR RHNO1 MRPS27 PAIP2 ACSM3 SMAD9 COL4A5 DBT EIF4E TTLL12 ZNF229 MARVELD1 PIK3R4 ARMC6
ZNF511 EPHX2 DCAF16 MFSD12 YBEY JMJD1C ARTN SUN2 ARFGAP3 CSNK1A1 PROSER1 CIPC FBXL3 USO1 EXOSC7 PKP1 SEMA3C NFKB1 SERPINB6 OSBPL2 H3-3B H1-0 CANT1 PDP2 PTPN11
HSF4 RAB11A PSME3IP1 EXO5 ZNF587B ZNF354C LRIG1 SART3 PEX5 SLC39A8 SLC35B2 MMAB STEAP1B TOP6BL KIF5C PLIN3 PRMT1 XRCC6 MED28 GUCY1A1 UBE2G2 EEF2KMT D2HGDH NPBWR1 NAALADL2
SELENOP PACSIN2 DOLK NFE2L1 ERP44 ZNF880 FYRD1 DDX5 NOTCH3 SLC38A4 PSMD7 DNAJA2 C6orf132 MAPKAPK5 ARF3 MTMR3 ZDHHC20 NIBAN1 EFNA5 KRTAP11-1 CLN8 ZNF608 FEV DEXI THBS1
UGT8 CMC2 GTF3C1 ETFRF1 MYO5C MRPL44 SLC10A7 STK39 PTRH2 SEL1L3 C1orf21 ERGIC2 RAB5B EDC4 SLC16A14 SLC11A2 GPD2 TRUB2 PKN2 VARS1

Study: GSE147876, GSE147877
